Hoxb1 Lof Rna-Seq GSE123773 1
Mus musculus, Enrichr library RNAseq Automatic GEO Signatures Mouse

Study: GSE123773
Set type: genes differentially expressed between conditions of a GEO RNA-seq study

Up-regulated or higher (250):
2410002F23Rik 2510009E07Rik 2610318N02Rik 6820431F20Rik 9430015G10Rik Acta1 Actc1 Actn2 Adamts20 Agap1 Ahsa2 Aldoa Alx4 Amd-ps3 Apcdd1 Hap1 Ark2c Arrdc3 Asb2 Bahcc1 Bbs12 Bcor Bmf Brsk2 Btbd2
C2cd3 Cacna1h Casq1 Celf2 Cep131 Cep68 Cercam Chd7 Ckb Cnnm1 Cntfr Col12a1 Col26a1 Coro6 Coxfa4l2 Cpne5 Cpt1b Cpt1c Crybg3 Ctc1 Cyp26b1 Daam2 Dact1 Dchs1 Dclk2
Dennd2a Dhtkd1 Dixdc1 Dlg4 Dll1 Dusp6 Efnb3 Efs Egln1 Egr2 Elfn1 Emilin2 En2 Eng Eno3 Ep400 Erbb3 Ets1 Fam162a Fam53b Fbn2 Fgf15 Foxi2 Fsd1l Fsd2
Gli3 Gm10406 Gm14681 Gm15501 Gm17131 GM20390 Gm21092 Gm28230 Gm2956 Gm3500 Gm3629 Gm37515 Gm42785 Gm42927 Gm6483 Gm6741 Gm8355 Gm8494 Grcc10 Gys1 H2-T23 H4c2 Haghl Hk1 Hmcn1
Hmgn3 Hoxa2 Hoxb3 Hoxd3 Hspa4l Ide Ift172 Igf1r Igfbp5 Ikzf2 Il17rd Ing4 Itga9 Itgb1bp2 Jag2 Kbtbd11 Elk3 Khdrbs3 Kmt2e Lama1 Lamtor3l Lbh Tbx1 Lix1 Lonrf2
Loxl2 Lrp8 Lrrc45 Lsm14b Ltbp4 Mapk11 Ebf3 Mark1 Mdc1 Med1 Mib2 Mllt3 Mmd Msx3 Mybpc3 Myh6 Myh7 Myl2 Myl3 Myl4 Myl7 Mylk Mylk3 Myom1 Naglu
Nav1 Nemp2 Nes Ngfr Nkd1 Myc Notch1 Nppa Nppb Nr2f1 Nr2f2 Nrg1 Nrip1 Obscn P3h3 P4ha1 P4ha2 Pagr1a Palm Pam Pax3 Pax5 Pax6 Pax8 Pcbp3
Pcdh8 Pdia4 Pdk1 Pfkp Pgk1 Pgm2 Pim1 Plp1 Plppr3 Pou3f2 Ppp1r10 Prdm1 Prelid2 Prkcb Ptprs Ptpru Pygm Rasa3 Rbm5 Rdm1 Rpl27rt Scube1 Sdc3 Sdf2l1 Senp8
Sh3bgr Six1 Six6 Skida1 Slc9a5 Slit1 Smpx Sox10 Sparcl1 Spice1 Spry1 Spry2 Srrm2 Synpo2 Synpo2l Tceanc Tenm3 Tfap2b Tfcp2 Tia1 Tiam1 Ticrr Tlx1 Tmem131l Tmem231
Tmem50b Tmem94 Tmod1 Tnni1 Tril Trit1 Trp53bp1 Ttn Ube2b Uhrf2 Unc13b Unc13d Usp11 Usp49 Xrcc1 Zfp316 Zfp318 Zfp503 Zfp516 Zfp521 Zfp57 Zfp689 Zfp821 Zic4 Zswim5

Down-regulated or lower (250):
Abcc2, Acadm, Acsl1, Acsl4, Actg1, Adcy9, Akap19, Alg13, Amn, Anxa7, Apela, Apln, Apoc2l, Apoe, Aprt, Atp1b1, Atp6v0c, Atp6v1a, Atp7b, B4galnt2, B4galnt3, Bmp4, C2cd2l, Ca4, Cacna2d1,
Card10, Carmil1, Castor2, Cbln1, Ccdc7b, Cd2ap, Cd59a, Cdc34, Cdh1, Cdhr2, Cep76, Cgnl1, Chst15, Clic6, Clk1, Clock, Cpm, Cutal, Cyba, Cpn1, Dcun1d4, Ddx3x, Degs1, Dhcr24, Dhx32,
Dmxl1, Dsc2, Dsg2, Dusp9, Edem3, Efnb1, Ehd1, Eif2ak2, Eif2s3x, Emb, Enpep, Epb41l3, Ephx2, Exoc6, Ezr, F5, Fgb, Flvcr1, Fmo4, Frmd6, Fuca2, Furin, Fxyd2, Fzd4, Fzd6,
Galnt10, Gata4, Gcat, Gldc, Gm10240, Gm13328, Gm13370, GM20425, Gm2223, Gm28661, Gm3373, Gm5616, Gm9726, Greb1l, Gtsf1l, Hapstr1, Herc3, Hic2, Hif1a, Hmgb1-ps2, Hnf1b, Hoxb1, Iqgap1, Irf6, Jade3,
Jdp2, Katnbl1, Kdm5c, Kdm6a, Klb, Klf8, Klhl2, Kmo, Kpna6, Krt8, Kynu, L1td1, Lamp1, Larp4, Lefty2, Lgmn, Llgl2, Lmbrd2, Lrrn4, Lrpap1, Lrrc59, Ltbr, Ly75, Lypd6, Maf,
Met, Mfsd12, Mid1ip1, Misp3, Mme, Morc4, Mreg, mt-Atp6, mt-Co1, mt-Co3, mt-Cytb, mt-Nd1, mt-Nd4, Mup6, Myo15b, Nfe2l2, Nherf1, Niban2, Nln, Nme2, Npc1, Nptn, Nrp1, Nup62cl, Oit3,
Pard6b, Parvb, Pbdc1, Pcbd1, Pccb, Pde6c, Pdpn, Phf13, Pim2, Pip4k2c, Pkdcc, Pla2g12b, Plekhf2, Plpp2, Plxna2, Podxl, Polg, Pou5f1, Pptc7, Prdm6, Prss8, Psph, Ptgfrn, Rab17, Rab1b,
Rab4a, Rasgrp3, Rbm3, Reck, Reep5, Reep6, Rnf128, Rnf6, RP23-253I14.4, Rsad1, Sacm1l, Sardh, Scamp5, Sccpdh, Sec14l2, Sec24a, Sec24d, Selenot, Sema3e, Senp5, Serinc5, Sfrp5, Slc13a3, Slc13a4, Slc16a1,
Slc1a3, Slc22a23, Slc23a1, Slc25a10, Slc2a3, Slc35f6, Slc39a4, Slc39a5, Slc39a8, Slc43a2, Slc7a8, Slc7a9, Slc9a6, Slco4c1, Smarce1-ps1, Smc2, Smg5, Snx8, Stard8, Strn3, Stx3, Stx7, Susd6, Tagln, Tatdn2,
Tmed5, Tmem88, Tmppe, Togaram1, Tpcn1, Trak2, Tspan2, Ttc39a, Tuba1c, Tuba4a, Uap1l1, Ucp2, Uqcrq, Usp50, Usp51, Vmp1, Vps35, Washc5, Wnt2, Wnt8a, Xlr4b, Zfp655, Zfp809, Zfp976, Zxda
